CPC002 HCC515 24H-bcl-2 inhibitor-10.0
Homo sapiens, Enrichr library LINCS L1000 Chem Pert

Set type: genes differentially expressed after treatment with a drug or compound
Resource: https://clue.io/

Up-regulated or higher (40):
ABCA1, ACO1, ADCYAP1, AEN, APOBEC3B, ASRGL1, ATP9A, B3GALT1, CACNB2, CCL5, CDHR1, CEP104, CEP85, CFH, CGREF1, CH25H, CHCHD7, CRB1, CYP1A2, DDX19A, DPM2, DRD1, DUSP6, EHMT1, EIF2B3,
ELF5, ERLIN1, GABRR2, GNAT1, GOLGB1, HLA-DOA, HTR5A, KRT32, LIPA, NOC2L, NXT1, PCK2, PPARG, PTK2B, RPAP1

Down-regulated or lower (58):
- ABCD3 (ATP binding cassette subfamily D member 3)
- AKT1 (AKT serine/threonine kinase 1)
- ALDH3A2 (aldehyde dehydrogenase 3 family member A2)
- AMOT (angiomotin)
- ANK1 (ankyrin 1)
- APRT (adenine phosphoribosyltransferase)
- AQP1 (aquaporin 1 (Colton blood group))
- ARFGAP1 (ARF GTPase activating protein 1)
- ARFGEF1 (ARF guanine nucleotide exchange factor 1)
- ATXN7L1 (ataxin 7 like 1)
- BRD3OS (BRD3 opposite strand)
- CALU (calumenin)
- CBFA2T2 (CBFA2/RUNX1 partner transcriptional co-repressor 2)
- CDC42 (cell division cycle 42)
- CLPX (caseinolytic mitochondrial matrix peptidase chaperone subunit X)
- COLGALT2 (collagen beta(1-O)galactosyltransferase 2)
- COMMD8 (COMM domain containing 8)
- DBP (D-box binding PAR bZIP transcription factor)
- DLGAP4 (DLG associated protein 4)
- DTX2 (deltex E3 ubiquitin ligase 2)
- GAPDH (glyceraldehyde-3-phosphate dehydrogenase)
- GPR65 (G protein-coupled receptor 65)
- GRN (granulin precursor)
- HMOX1 (heme oxygenase 1)
- HUWE1 (HECT, UBA and WWE domain containing E3 ubiquitin protein ligase 1)
- ICOS (inducible T cell costimulator)
- ID4 (inhibitor of DNA binding 4)
- IGFBP1 (insulin like growth factor binding protein 1)
- IGFBP2 (insulin like growth factor binding protein 2)
- IMPDH1 (inosine monophosphate dehydrogenase 1)
- ITIH4 (inter-alpha-trypsin inhibitor heavy chain 4)
- ITSN1 (intersectin 1)
- JAG2 (jagged canonical Notch ligand 2)
- KBTBD4 (kelch repeat and BTB domain containing 4)
- KCNK15 (potassium two pore domain channel subfamily K member 15)
- KIFC3 (kinesin family member C3)
- LAMB4 (laminin subunit beta 4)
- MPP3 (MAGUK p55 scaffold protein 3)
- MYCBP2 (MYC binding protein 2)
- NENF (neudesin neurotrophic factor)
- NOP14-AS1 (NOP14 antisense RNA 1)
- NPEPL1 (aminopeptidase like 1)
- NPRL3 (NPR3 like, GATOR1 complex subunit)
- NR4A3 (nuclear receptor subfamily 4 group A member 3)
- NRG1 (neuregulin 1)
- NRXN2 (neurexin 2)
- PDIA6 (protein disulfide isomerase family A member 6)
- PTPRC (protein tyrosine phosphatase receptor type C)
- REEP4 (receptor accessory protein 4)
- RELB (RELB proto-oncogene, NF-kB subunit)
- RPA1 (replication protein A1)
- RREB1 (ras responsive element binding protein 1)
- SMYD3 (SET and MYND domain containing 3)
- TANC2 (tetratricopeptide repeat, ankyrin repeat and coiled-coil containing 2)
- TAPT1 (transmembrane anterior posterior transformation 1)
- TOX4 (TOX high mobility group box family member 4)
- UTP25 (UTP25 small subunit processome component)
- WDR7 (WD repeat domain 7)
